Organism: Homo sapiens
Source: Harmonizome dataset CM4AI KOLF21J CRISPRi Gene Perturbation Atlas
Set type: gene perturbation
Association: gene-gene perturbation associations by differential expression of gene A following perturbation of gene B
Measurement: gene expression by RNA-seq

Increased expression (283):
TLR5, LOC105378220, FKBPL, BATF2, RHCG, IGSF23, CHP2, DIO1, CRYGA, LAMA4, HAPLN2, TUBB1, GPR22, A4GALT, DHRS2, C1orf105, PGBD4, LOC124903233, CD19, VSTM2L, VENTX, ECE2, CATSPERT, IL32, SLC37A2,
RNF227, SUSD2, TNNI1, NRROS, ARSA, ERN2, SERF1A, AZGP1, KCNJ2, GHRL, SULT1A3, NOD2, SHC2, DSG3, MEI1, SLC22A13, GDNF, RGL4, SERTM1, EVPL, CHRNA10, EPHB3, RAMP1, LHX1, FGF9,
PCDHGA12, BTBD18, NMUR2, KCNU1, REM2, B3GALT2, UBA7, BACH2, PARP10, C16orf86, FOXJ1, CRYGB, GPRC5D, DPYSL4, MOGAT3, SPMAP2L, VEGFD, ST6GALNAC2, SEMA4F, RD3, XKRX, MFSD1, BCO2, FAM228A, HTR3E,
CLEC6A, FAM107A, DNAAF8, TEKTIP1, ZC3H11C, DNAAF19, CIMIP7, CIMAP1D, NPIPA6, H2BC26, CLEC20A, TENT5D, TEX55, H2BC13, ERFE, CNTN6, LTF, UTS2, TMPRSS11F, CST11, ENPP6, SOX1, DNAJC5B, EQTN, CHRNG,
CATSPER4, ALOX15, SLC46A2, PLIN4, USH1G, RNPEPL1, PGC, BCL10, ADGRG1, TLR7, SCRT1, LRIT3, UROC1, OLAH, AGT, TSGA10IP, TAS2R31, SPINK1, CARD6, PMP2, PCDHGB1, GFI1B, ABCG8, RSAD2, FCRLB,
RBM20, RFX4, PLA2G4A, HSPB9, ACKR3, SLC38A8, PTGDR, SHOX, SLC6A20, AZIN2, IP6K3, NTSR1, ERICH4, RAD21L1, NSL1, NUTM1, SPATA31E1, DRD3, C22orf42, RTBDN, CAGE1, KCNF1, FBP2, P2RY13, ETNPPL,
EDN3, DNAH12, CSTA, CER1, EBLN2, CDK20, KLHL1, TEKT5, AKNAD1, TRHR, ZPLD1, PADI6, DRC7, PADI3, SMPD3, CXorf58, CCDC175, BOC, CLCNKB, ADAM29, EYA4, C16orf54, MNX1, LKAAEAR1, NRGN,
ICAM4, IL17B, PHACTR3, GCNT2, MMP12, ARHGAP40, TMEM45B, LRRC74B, NPAS4, HFE, ZNF658, ZNF653, PFN4, ADIRF, LYPD5, RHAG, GCM1, TRPM2, ADCY4, SYTL3, KCNH3, PRAP1, KCNH4, MAPK8IP2, RAB40B,
ATP4A, EFCAB5, ZNF222, PRB2, TGFB3, ZNF513, ZNF860, FOXK1, ZYG11B, SLC12A6, SH3BGRL2, TBX19, P2RY12, OAS3, KRABD2, PLA2G6, STYX, OSGIN2, ING4, ME1, TMEM190, ZSWIM8, C2orf42, GPR173, CSPP1,
GLIPR1, PAMR1, SULT1A1, AP1S2, C3orf62, MRM1, JUN, PLA2G3, DNAJA2, PIP5KL1, EIF3E, ZNF292, SETD1B, ADD3, BCOR, LMTK1, SPATA18, SLC35A5, ATP1A2, PHOSPHO2-KLHL23, AVL9, GARNL3, CEACAM1, SLC39A11, ARHGEF12,
TRMT11, SCAF4, CREBBP, STMP1, IKZF4, PCBD2, CRYM, PQBP1, TRAM2, TEAD2, SDHAF2, YEATS2, NFKBIA, FAM241B, RNF175, MARCHF4, PDE4D, ACTMAP, CDCA5, TM2D1, CCDC137, U2AF2, IGF1R, APOOL, TANC2,
SUPT5H, SLC9A9, ZBTB8B, KIAA0040, CBX5, CTU1, H1-5, GET3

Decreased expression (107):
- E4F1 (E4F transcription factor 1)
- CFAP77 (cilia and flagella associated protein 77)
- ZNF576 (zinc finger protein 576)
- COLQ (collagen like tail subunit of asymmetric acetylcholinesterase)
- AFAP1L2 (actin filament associated protein 1 like 2)
- PAQR4 (progestin and adipoQ receptor family member 4)
- RGS14 (regulator of G protein signaling 14)
- SHB (SH2 domain containing adaptor protein B)
- MINDY4 (MINDY lysine 48 deubiquitinase 4)
- ACOX2 (acyl-CoA oxidase 2)
- HYPK (huntingtin interacting protein K)
- SLC26A8 (solute carrier family 26 member 8)
- MPZL3 (myelin protein zero like 3)
- PAG1 (phosphoprotein membrane anchor with glycosphingolipid microdomains 1)
- VMAC (vimentin type intermediate filament associated coiled-coil protein)
- TMEM154 (transmembrane protein 154)
- SCN2B (sodium voltage-gated channel beta subunit 2)
- PBOV1 (prostate and breast cancer overexpressed 1)
- HORMAD2 (HORMA domain containing 2)
- F13A1 (coagulation factor XIII A chain)
- DEGS2 (delta 4-desaturase, sphingolipid 2)
- DPYD (dihydropyrimidine dehydrogenase)
- ADRA1D (adrenoceptor alpha 1D)
- C7orf25 (chromosome 7 open reading frame 25)
- GTF2IRD2B (GTF2I repeat domain containing 2B)
- FCER1G (Fc epsilon receptor Ig)
- APP-DT (APP divergent transcript)
- TMEM225B (transmembrane protein 225B)
- CCER2 (coiled-coil glutamate rich protein 2)
- CSGALNACT1 (chondroitin sulfate N-acetylgalactosaminyltransferase 1)
- COMMD3 (COMM domain containing 3)
- SPATA20 (spermatogenesis associated 20)
- SLCO2B1 (solute carrier organic anion transporter family member 2B1)
- FBP1 (fructose-bisphosphatase 1)
- COL7A1 (collagen type VII alpha 1 chain)
- PGLYRP1 (peptidoglycan recognition protein 1)
- AVIL (advillin)
- DENND1C (DENN domain containing 1C)
- KRABD3 (KRAB domain containing 3)
- LTBP2 (latent transforming growth factor beta binding protein 2)
- RRP15 (ribosomal RNA processing 15 homolog)
- SKAP1 (src kinase associated phosphoprotein 1)
- ZNF44 (zinc finger protein 44)
- MAP4 (microtubule associated protein 4)
- JPH3 (junctophilin 3)
- SMC6 (structural maintenance of chromosomes 6)
- CLVS2 (clavesin 2)
- ARHGDIA (Rho GDP dissociation inhibitor alpha)
- GPLD1 (glycosylphosphatidylinositol specific phospholipase D1)
- WDR17 (WD repeat domain 17)
- TRIO (trio Rho guanine nucleotide exchange factor)
- C11orf71 (chromosome 11 open reading frame 71)
- DHRS13 (dehydrogenase/reductase 13)
- C1orf210 (chromosome 1 open reading frame 210)
- TFPT (TCF3 fusion partner)
- CCDC124 (coiled-coil domain containing 124)
- EFCAB7 (EF-hand calcium binding domain 7)
- C11orf98 (chromosome 11 open reading frame 98)
- SGMS1 (sphingomyelin synthase 1)
- C6orf136 (chromosome 6 open reading frame 136)
- MYB (MYB proto-oncogene, transcription factor)
- NEIL1 (nei like DNA glycosylase 1)
- TSR3 (TSR3 ribosome maturation factor)
- RUVBL2 (RuvB like AAA ATPase 2)
- SLC25A26 (solute carrier family 25 member 26)
- WDR59 (WD repeat domain 59)
- OGFRL1 (opioid growth factor receptor like 1)
- CCDC9 (coiled-coil domain containing 9)
- TOE1 (target of EGR1, exonuclease)
- MYBL2 (MYB proto-oncogene like 2)
- NARS1 (asparaginyl-tRNA synthetase 1)
- ELAC1 (elaC ribonuclease Z 1)
- CCDC85A (coiled-coil domain containing 85A)
- EPDR1 (ependymin related 1)
- ITSN2 (intersectin 2)
- GK (glycerol kinase)
- HAX1 (HCLS1 associated protein X-1)
- INTS6 (integrator complex subunit 6)
- KCNH7 (potassium voltage-gated channel subfamily H member 7)
- NR2F6 (nuclear receptor subfamily 2 group F member 6)
- ZBED11 (zinc finger BED-type containing 11)
- ZBTB7C (zinc finger and BTB domain containing 7C)
- MAN2B2 (mannosidase alpha class 2B member 2)
- SCYL1 (SCY1 like pseudokinase 1)
- TRIM62 (tripartite motif containing 62)
- XKR8 (XK related 8)
- DMTF1 (cyclin D binding myb like transcription factor 1)
- SETD4 (SET domain containing 4)
- GABBR1 (gamma-aminobutyric acid type B receptor subunit 1)
- PIGN (phosphatidylinositol glycan anchor biosynthesis class N)
- MTFR2 (mitochondrial fission regulator 2)
- CCDC107 (coiled-coil domain containing 107)
- UBE2N (ubiquitin conjugating enzyme E2 N)
- SIPA1L2 (signal induced proliferation associated 1 like 2)
- RUFY2 (RUN and FYVE domain containing 2)
- NDUFS1 (NADH:ubiquinone oxidoreductase core subunit S1)
- CEBPZOS (CEBPZ opposite strand)
- ZBTB49 (zinc finger and BTB domain containing 49)
- CYP27C1 (cytochrome P450 family 27 subfamily C member 1)
- PPT2 (palmitoyl-protein thioesterase 2)
- TRIM45 (tripartite motif containing 45)
- HDDC3 (HD domain containing 3)
- PLEKHM1 (pleckstrin homology and RUN domain containing M1)
- EIF3B (eukaryotic translation initiation factor 3 subunit B)
- CCT2 (chaperonin containing TCP1 subunit 2)
- ZNF614 (zinc finger protein 614)
- NT5M (5',3'-nucleotidase, mitochondrial)

Gene list: FANCE
Fanconi anemia, complementation group E. The Fanconi anemia complementation group (FANC) currently includes FANCA, FANCB, FANCC, FANCD1 (also called BRCA2), FANCD2, FANCE, FANCF, FANCG, FANCI, FANCJ (also called BRIP1), FANCL, FANCM and FANCN (also called PALB2). The previously defined group FANCH is the same as FANCA. Fanconi anemia is a genetically heterogeneous recessive disorder characterized by cytogenetic instability, hypersensitivity to DNA crosslinking agents, increased chromosomal breakage, and defective DNA repair. The members of the Fanconi anemia complementation group do not share sequence similarity; they are related by their assembly into a common nuclear protein complex. This gene encodes the protein for complementation group E. [provided by RefSeq, Jul 2008] (NCBI Entrez Gene Database, 2178)
